Organism: Homo sapiens
Source: Enrichr library LINCS L1000 Chem Pert
Set type: genes differentially expressed after treatment with a drug or compound
Resource: https://clue.io/

Up-regulated or higher (28):
STK26 ISOC1 PBX3 SOCS2 P4HTM PTN C6orf62 DEGS1 MME RIPK2 FHL1 NQO1 TP53 TCTN1 ANXA4 PYCR1 CHMP6 SLC4A4 EMP1 ATP2B1 EDNRB IRS2 OPHN1 PDE4B HDAC9
RIPOR2 AKR1C3 PDLIM5

Down-regulated or lower (25):
- ADI1 (acireductone dioxygenase 1)
- CD59 (CD59 molecule (CD59 blood group))
- CDC20 (cell division cycle 20)
- CDC25A (cell division cycle 25A)
- CLPX (caseinolytic mitochondrial matrix peptidase chaperone subunit X)
- CTSH (cathepsin H)
- CXCL12 (C-X-C motif chemokine ligand 12)
- CYP1B1 (cytochrome P450 family 1 subfamily B member 1)
- FCGBP (Fc gamma binding protein)
- FUCA1 (alpha-L-fucosidase 1)
- IFITM1 (interferon induced transmembrane protein 1)
- IFITM2 (interferon induced transmembrane protein 2)
- IFITM3 (interferon induced transmembrane protein 3)
- IGFBP3 (insulin like growth factor binding protein 3)
- IGFBP4 (insulin like growth factor binding protein 4)
- IGHM (immunoglobulin heavy constant mu)
- LRRC17 (leucine rich repeat containing 17)
- MAGEA3 (MAGE family member A3)
- MAGEA6 (MAGE family member A6)
- POU2AF1 (POU class 2 homeobox associating factor 1)
- PRKCQ (protein kinase C theta)
- RBM38 (RNA binding motif protein 38)
- RFTN1 (raftlin, lipid raft linker 1)
- RGS4 (regulator of G protein signaling 4)
- S100A12 (S100 calcium binding protein A12)

Set: LJP009 A375 24H-SYK-inhibitor-1.11
